Grp78 Deficiency Lung Epithelial GSE121132 1
Mus musculus, Enrichr library RNAseq Automatic GEO Signatures Mouse

Study: GSE121132
Set type: genes differentially expressed between conditions of a GEO RNA-seq study

Up-regulated or higher (250):
1700037C18Rik, Acox2, Adam12, Adamts14, Adtrp, Akr1b8, Aldh1l2, Ampd3, Amz1, Angptl2, Aoc1, Atg9b, Axl, B3gnt7, B4galnt2, Bak1, BC055324, Bcat1, Bcl2l15, Bgn, Bmper, Bst2, C1qtnf1, C1ra, C1s1,
C4b, Ccbe1, Ccl7, Ccn4, Cd109, Cdh11, Cdkn1a, Cdkn3, Cenpl, Cenpm, Cfb, Cfh, Cgref1, Chsy3, Chtf18, Ckap4, Ckmt1, Cks1b, Cldn2, Cldn4, Clmp, Cmtm3, Col24a1, Col5a1, Col5a2,
Col5a3, Col6a2, Col6a3, Colec12, Creld2, Crlf2, Ctsk, Ddit3, Ddit4l, Derl3, Dkk3, Dmbt1, Dmkn, Dpysl3, Dthd1, DUSP13, Dynlt1b, Dynlt4, Ecm1, Eda2r, Edem1, Ednra, Eef2k, Eif4ebp1, Elmo1,
Emp3, Nbl1, Ereg, Etv4, Fam171b, Fblim1, Fbn1, Fcer2a, Fkbp10, Fkbp11, Flrt2, Fn1, Foxf2, Fscn1, Fstl1, Fxyd5, Gdf15, Gdpd2, Gins2, Gjb3, Golm1, Grem1, Gsta1, H2ax, Hapln1,
Hey2, HIST1H2AP, Hs3st3b1, Hsp90b1, Ifi204, Ifi211, Igf1, Ighv5-12, Igkv3-4, Ikbke, Il23a, Il3ra, Isg15, Itgb4, Itgb5, Kirrel1, Klhdc8a, Kng2, Lamb1, Lcn2, Lgals1, Lgals3, Lgals3bp, Lhfpl2, Lipa,
Lix1l, Lox, Lpin3, Lrg1, Lrp13, Ltbp1, Manf, Gck, Matn2, Mcidas, Mgp, Mmp10, Mmp19, Mmp2, Morc1, Msln, Mt1, Mt2, Mxra8, Naip2, Ndrg1, Nkain1, Myc, Nrg1, Nwd1,
Oaf, Oasl2, Olfml3, Pak3, Palld, Pclaf, Pde1c, Pdia4, Pdpn, Pfkfb3, Phlda3, Plac8, Plau, Plaur, Plcxd2, Plk4, Ppip5k2, Ppp1r18, Prg4, Pros1, Prr29, Psrc1, Ptp4a3, Ptpn14, Ptprn,
Ptx3, Rab23, Rab8b, Rad18, Rap2b, Rfc4, Rpl12, Rpl21-ps12, Rrad, Rragd, Rtp4, Samd3, Sdf2l1, Sel1l, Septin5, Serpina3g, Serpina3n, Serpinb9b, Serpine1, Sfrp1, Spp1, Sh3pxd2b, Slc16a3, Slc19a2, Slc20a1,
Gda, Slc2a5, Slc38a6, Slc39a11, Slc41a3, Slc43a3, Slc7a11, Slc7a1, Slc7a5, Slpi, Snn, Spata24, Spon1, Srpx2, Sstr2, St3gal4, Stx11, Sulf2, Svep1, Syt12, Taf7l, Tap1, Tbc1d1, Tenm4, Thbs2,
Timp2, Tmem54, Tnc, Tnfrsf23, Tpm2, Trem2, Trib3, Trim47, Trp53inp1, Tubb6, Txndc16, Unc5b, Vcan, Vim, Vipr2, Vmn2r3, Vrtn, Vsir, Wnt5b, Zbp1, Zfp365, Zfp773, Zfp9, Zmat3, Zyx

Down-regulated or lower (250):
Fgfbp1, Aldoc, Fgf1, Nkd1, Nr1h3, Tspan9, Epop, Acot7, Gstt1, Acbd4, Tmem42, Rflnb, Dnase2a, Pkdrej, Slc9a6, Adamtsl1, Ramp1, Smoc2, Tmem97, Kcnj15, Ing1, Gprasp1, Mtrnr2l7, Elfn1, Sftpc,
F2rl1, Notch2, Pdlim2, Rmdn2, Mesp1, TMEM28, Oma1, Sdc4, Ggcx, Mthfd1, Bex2, Anpep, Syngr1, Slc16a2, Slc15a1, Prcd, mt-Nd3, Phkb, Cers4, Fam178b, Tmem132d, Arid5b, Abca17, St6galnac2, Irs2,
Svip, Lifr, Rnase4, Marveld1, Pxmp2, Lhpp, Npr2, Hmgcr, Zhx3, Dgkg, Tmem178, Vasn, Ppp1r1b, Rem2, Acadsb, Bex4, Sema4f, Cadm1, H2bc21, Ism2, Errfi1, Ca2, Pon3, Dhrs3, Foxo3,
Tmtc2, Mid1ip1, Zdhhc3, Rybp, Gem, Cd200, Emb, Ret, Cebpa, Cst8, Lgi3, Ing2, Lpl, Bmp2, Tm7sf3, Cat, Thra, Ang, Mlc1, Mbip, Proca1, Eps8, Pde1b, Sec14l4, Mylk,
Ctnnal1, Tex15, Ubr1, Acoxl, Fry, Iah1, Slc22a17, Scx, Socs2, Ldaf1, Lipg, Serpind1, Gjb6, Bmp3, Hsd17b11, Slc19a3, Mrps9, Sult2b1, Nnat, Wnt3a, Ociad2, Grb14, Tspan12, Arl2, Mpz,
Dhcr24, Fzd5, Tmod1, Sytl2, Bambi, Tinag, Npr1, Egln1, Pomgnt2, Npw, Kcne2, Ahcyl2, Traf1, Mgll, Ccng2, Scarf2, Rab3a, Slc13a3, Notum, Adgrg1, Ldlr, Lpar4, Slc31a1, Pla2g1b, Krt23,
Camk2b, Maob, Cntfr, Cachd1, Csf2, Idi1, Mesp2, Ager, Klf9, Aacs, Ccnd3, Vsig2, Acat3, Cd59a, Phlda1, Gkn3, Itpr2, Nphs2, Prag1, Snx22, Baiap2l1, Dhcr7, Cryl1, Efnb1, Plekhm1,
Ggt5, Ttc7b, Foxp1, Pank1, Slc4a5, Zscan2, Pm20d1, Fads1, Pcyt2, Hes2, Cd36, Klhl13, Degs1, Acat2, Fabp12, Adk, Cpm, Galnt13, Pex6, Exosc7, Atp7b, Mccc1, Baiap3, Txlng, Esr1,
Mgam, Igfbp7, Ca8, Gpt, Tcf7l1, Ipo13, Fads2, Lamb2, Slc52a3, Rtkn, Rilp, Stimate, Mtss1, C1ql2, Sult1a1, Rtn2, Rprm, Itih1, Aldh1l1, Fig4, Entrep1, Cabp2, Yae1d1, Cyp4v3, Gprasp2,
Gprc5b, Bpifb5, Pcdhga10, Tmem163, Prps2, Spr, Ppm1b, Apoc1, Zfp612, Adgrf5, Tex11, Cyp3a13, Kctd2, Pigg, Aox3, Dpp4, Dpyd, Tmt1a, Ttc38, AA986860, Srebf1, Scd2, Znrf3, Macc1, Cd81
